Organism: Homo sapiens
Source: Harmonizome dataset Tahoe Therapeutics Tahoe 100M Perturbation Atlas
Set type: drug perturbation
Association: gene-drug perturbation associations by differential expression of gene following drug perturbation
Measurement: gene expression by RNA-seq

Increased expression (100):
TXNIP, HSP90AB1, FAM13A, AREG, DSPP, EREG, HSPA5, RPS3, NPM1, UBC, EIF4A2, HSPA8, PPP2R2A, NCKAP1, DSCAM, UBA6, TNFRSF10B, MDM2, RBM39, P4HA1, KDM3A, GPRC5A, ZFC3H1, ADAM17, PRRC2C,
RAB1A, RAB3GAP1, DDIT4, UBR2, TMSB4X, OGA, H1-0, PUM2, TMF1, GARS1, RNF145, RSRC2, MYH9, AFDN, EZR, GOLGA4, NAP1L4, TPM3, TIAL1, USP47, SERINC1, EIF4B, RAB6A, ZFAND3, RPL14,
ANKRD11, PCBP2, CCNY, KCNK1, TNKS, EHF, KTN1, MYL6, PDIA4, CD47, FDPS, ABI1, PLEKHA2, TM9SF2, MARK3, AHNAK, TRA2A, MTHFD2, WAC, HELZ, ARL6IP1, TMA7, EPRS1, CDC42BPB, YME1L1,
PSAT1, AP2B1, CNOT1, HADHA, YTHDC1, LRRC1, TPR, UBR5, LUC7L3, CALR, RB1CC1, ZFP36L1, GIGYF2, LMO7, TXNRD1, BTAF1, PSME4, PDIA6, BNIP3, TRIP12, WDR45B, MXI1, COPA, PPP1R15A, CALCOCO2

Decreased expression (100):
NPSR1 SLC12A2 GMDS ATP1B1 NALF1 CD55 HSP90AA1 HSP90B1 MYO1E CEMIP GPHN MUC5AC TMSB10 GAPDH ACTG1 GRIN2B ALCAM PHLDA1 TPT1 CADPS VCL FTH1 PTPRK TNS4 FHIT
PDE4D ANTXR2 RPLP1 SMYD3 HMGA1 GREB1L FAT1 IMMP2L LPP RAD51B ANXA2 PDIA3 FOXP1 EXT1 ZBTB20 FTL TPM4 RPL35A CCND1 AGAP1 PTPRG MUC17 POTEF SLC35F3 EHBP1
BCAT1 PKP2 PITPNC1 LRBA PPP3CA PKM PARD3B DIAPH2 PSD3 SLCO1B3 RPS24 ITPR2 EGFR NRXN3 CCSER1 ACTN4 MAML3 POF1B TRIM2 MAML2 HMGB1 CEACAM5 ONECUT3 SAMD5 IER3
ANK3 MECOM TBC1D5 ROCK2 PDLIM5 SVIL SLCO1B3-SLCO1B7 RNF217 SLC2A1 RPS25 CASK SH3D19 EIF4G3 PPDPF MSI2 MTHFD1L EXOC4 KRT18 SLC7A11 LSAMP PKP4 NAALADL2 RAB10 MED13 MUC13

Set: Ixazomib citrate_LS 180
Ixazomib citrate perturbation in LS 180 cell line (Tahoe Therapeutics)
